Regulated Noncoding H19 Hepatic GSE103201 1
Homo sapiens, Enrichr library RNAseq Automatic GEO Signatures Human

Study: GSE103201
Set type: genes differentially expressed between conditions of a GEO RNA-seq study

Up-regulated or higher (249):
A2M, ABAT, ABCC6, ABCC6P1, ABCG2, AC004381.6, AC009022.1, ACADSB, ACAT2, ACOX2, ACSL4, ACSM2B, ACTA2, ADH4, ADH6, AFP, AGFG2, AGPAT5, AGXT, AHNAK, AKR1B10, AKR1C1, AKR1D1, ALB, ALDH1L1,
ALDH4A1, ALDH6A1, ALG10B, ANAPC1, ANGPTL8, ANXA2, AP1M2, AP2A1, APOA2, APOB, APOC1, APOC3, APOH, APOM, ARFGEF2, ARHGAP1, ARHGAP18, ARL1, AURKA, AVPI1, BCL6, BDH1, BHMT2, BIRC3, BMP2K,
BNIP3, C11orf71, C1orf115, C2orf72, C8A, CANX, CAT, CCDC117, CCDC69, CCL16, CCNG1, CD68, CDC23, CDKL5, CDKN1A, CEBPA, CES2, CLDN2, CLOCK, CMPK1, COBLL1, COX11, CPEB2, CPLX2, CRIM1,
CXADR, CYB5R3, CYP19A1, CYP4F3, CYP51A1, DAZAP2, DDAH1, DDC, DDI2, DENND10, DEPP1, DIO1, DNAAF9, DPP4, DQX1, DUSP6, ECI2, EGFR, EHHADH, EIF2S1, EIF4G2, ELF5, ENPP3, ENTPD5, ESPN,
FABP1, FAM20A, FAM8A1, FGA, FGG, FHIP2A, FNIP2, FRRS1, G6PC1, GAN, GAS2, GBF1, GDE1, GFPT1, GGCX, GHITM, GLUD1, GNG4, GPAM, GPD1, GPX2, GPX3, GSR, HACD1, HAL,
HIPK1, HNF4A, HP, HPD, HPR, HSD17B2, ICAM1, IDH1, IGFBP1, IGFBP3, IGSF1, IL1RN, IL6R, KIF1B, KLB, LETM1, LGALS8, LIN54, LOX, LRIG1, LYZ, MAPK6, MAT1A, MBNL1, MBNL2,
MGST1, MINDY2, MLXIPL, MMP3, MOGAT3, MPC1, MPV17L, MPZL2, MRPL18, MTM1, MTTP, NABP1, NCR3LG1, NIPSNAP1, NQO1, NR0B2, NR1H4, NT5E, ODAM, P4HA1, PAFAH2, PEBP1, PIK3R2, PIR, PKLR,
PNRC2, PPARA, PREB, PSMD11, PTEN, PTGR1, PURA, PUS10, RAB8A, RBP4, RFFL, RGN, RMND5A, RNF213, RP1-179P9.3, SAA4, SEC24D, SERP1, SERPINA1, SERPINA10, SERPINA11, SERPINA6, SERPINC1, SERPIND1, SFXN1,
SGK1, SLC13A3, SLC13A5, SLC1A2, SLC22A3, SLC25A30, SLC27A2, SLC2A2, SLC31A1, SLC35D2, SLC39A14, SLC39A7, SLC5A9, SLC6A4, SLC7A11, SLC9B2, SMLR1, SNTB1, SNX5, SOD2, SPAG4, SPCS3, SPTLC3, SQOR, ST6GAL1,
SULT2A1, TAFA5, TGFBR2, THRB, TKFC, TM4SF5, TMEM106A, TMEM170A, TMT1A, TMTC3, TNFSF10, TNS2, TOMM34, TRAK2, TRIM71, TTC39C, TTL, TTPAL, TTR, TXNDC11, UGT2A3, UNC93A, VMA21, ZBTB37

Down-regulated or lower (250):
AC027612.6, ADAMTS4, ADAMTS6, ADGRG1, ALCAM, ALPK2, ANKRD50, ANXA3, APP, AREG, ARHGEF3, ARL5B, ARSI, ATF2, ATF3, ATP1B1, BCAS1, BIN1, BLTP2, BMERB1, BMF, C12orf75, C18orf54, C1GALT1, CALCOCO1,
CASC3, CASK, CAVIN2, CD24, CDKN3, CDR2L, CHPF, CHST3, CLDN6, CLSTN3, CNN1, CNNM4, COL16A1, COL4A5, COL4A6, COL9A2, CPS1, CSGALNACT1, CTD-2132N18.3, CYFIP2, CYP24A1, DCBLD2, DDR1, DDX3Y, DHX40,
DISC1, DLG3, DNA2, DOCK9, DOK6, DRAM1, ECE1, EDA, EID1, ELOVL7, EMP2, ENAH, EPPK1, F2R, FAM111B, FAM168A, FBLIM1, FOXO3, FRMD5, FSTL3, FUT8, FYN, GALNT10, GJC1, GLCCI1,
GLO1, GNB5, GOPC, GPN1, GRB10, HEXIM1, HIPK3, HMGN4, HOMER2, HR, ICMT, IFNGR1, IL11, IL6ST, ILF3, INHBB, INPP5D, IPO11, IQGAP3, ITGAV, ITGB4, ITIH5, IVNS1ABP, KIF3C, KIZ,
KLF11, KRT23, KRT80, KRTAP3-1, L1CAM, LARP6, LDB1, LFNG, LMCD1, LOXL3, LRRC8B, LSM14A, MAD2L1, MAPK8IP1, MATN3, MBTPS1, MCAM, MELTF, MICAL2, MSRB3, MTCL1, MTF2, MTPN, MTURN, MYEF2,
NDC1, NFE2L3, NGFR, NID1, NOTCH2, NRP2, NUDT15, NUDT4, NXN, NXPE3, NXPH3, OCRL, OSGIN2, PABIR2, PALM, PALM2AKAP2, PANK3, PAPSS1, PAQR3, PAQR8, PCBP4, PCDHB2, PCSK7, PGM2L1, PHLDA1,
PHLDB2, PLEKHH2, PLP1, POLR3E, PPL, PPM1A, PRC1, PRRC2B, PXYLP1, RAB15, RALGPS1, RBP1, RCOR2, REEP2, RGCC, RGPD1, RHOBTB2, RHOU, RNF103, RNF144A, ROBO1, RP5-1187M17.10, RPGRIP1L, RRM2B, S100A6,
SAT1, SBNO1, SCAMP1, SCN9A, SEMA3A, SEMA3G, SEMA4F, SEMA6A, SERPINE2, SH3PXD2B, SHC1, SKA1, SKIL, SLC12A2, SLC1A4, SLC41A1, SLC44A2, SLC7A2, SMAD3, SNRNP27, SOCS2, SOCS4, SORBS2, SOX4, SPARC,
SPINT1, SPOPL, SPP1, SPRING1, STEAP3, SULF2, SV2A, SYT11, TACC2, TAGLN, TGFB1, THAP12, THBS1, THG1L, THUMPD1, TLN1, TMEM184B, TMEM59L, TNRC6A, TOP1MT, TSPAN5, TTF1, TUBA1A, TUBB, TUBB2B,
TWSG1, UBL7, ULK1, UNC13D, USP38, USP54, VGLL4, WDR35, XPR1, YES1, YWHAH, ZCCHC3, ZDHHC2, ZDHHC20, ZFAND6, ZFYVE9, ZKSCAN2, ZNF37BP, ZNF385B, ZNF512, ZNF629, ZNF644, ZNF714, ZNF92, ZYX
